BRD-K71879491_tretinoin_HT29_6.0_h_10.0_um
Homo sapiens, Harmonizome dataset LINCS L1000 CMAP Signatures of Differentially Expressed Genes for Small Molecules

Set type: small molecule perturbation
Association: gene-small molecule associations by differential expression of gene following small molecule perturbation
Measurement: gene expression by L1000 assay

Increased expression (29):
- ALOX5AP (arachidonate 5-lipoxygenase activating protein)
- CASP7 (caspase 7)
- CP (ceruloplasmin)
- DACH1 (dachshund family transcription factor 1)
- EDNRA (endothelin receptor type A)
- GATA2 (GATA binding protein 2)
- HBB (hemoglobin subunit beta)
- HMOX1 (heme oxygenase 1)
- HOXA5 (homeobox A5)
- HP (haptoglobin)
- IDO1 (indoleamine 2,3-dioxygenase 1)
- LCN2 (lipocalin 2)
- LRRC17 (leucine rich repeat containing 17)
- MLEC (malectin)
- NMRK1 (nicotinamide riboside kinase 1)
- OLFM4 (olfactomedin 4)
- PLBD1 (phospholipase B domain containing 1)
- PLIN2 (perilipin 2)
- PSMB8 (proteasome 20S subunit beta 8)
- PSMB9 (proteasome 20S subunit beta 9)
- RASA1 (RAS p21 protein activator 1)
- RGCC (regulator of cell cycle)
- S100A9 (S100 calcium binding protein A9)
- S100P (S100 calcium binding protein P)
- SOD2 (superoxide dismutase 2)
- SPINK1 (serine peptidase inhibitor Kazal type 1)
- TMEM176B (transmembrane protein 176B)
- TNFAIP6 (TNF alpha induced protein 6)
- TSC22D3 (TSC22 domain family member 3)

Decreased expression (15):
- DLK1 (delta like non-canonical Notch ligand 1)
- CAV2 (caveolin 2)
- TGFBR3 (transforming growth factor beta receptor 3)
- ABAT (4-aminobutyrate aminotransferase)
- HHEX (hematopoietically expressed homeobox)
- CD200 (CD200 molecule)
- DDX3Y (DEAD-box helicase 3 Y-linked)
- TPD52L1 (TPD52 like 1)
- C1orf115 (chromosome 1 open reading frame 115)
- AKAP12 (A-kinase anchoring protein 12)
- MYH10 (myosin heavy chain 10)
- METRN (meteorin, glial cell differentiation regulator)
- SORBS2 (sorbin and SH3 domain containing 2)
- CNN3 (calponin 3)
- RPS4Y1 (ribosomal protein S4 Y-linked 1)
